Organism: Homo sapiens
Source: Harmonizome dataset LINCS L1000 CMAP Signatures of Differentially Expressed Genes for Small Molecules
Set type: small molecule perturbation
Association: gene-small molecule associations by differential expression of gene following small molecule perturbation
Measurement: gene expression by L1000 assay

Increased expression (122):
DSP, GADD45B, FHL1, GABARAPL1, PSAP, SASH1, HTATIP2, SLC3A2, ITGBL1, CDH17, MIR22HG, MMP1, KLF2, ADM, INHBA, DUSP6, TMEM97, EMC3, CDKN1A, GPX2, MMP3, CYP4F11, 1060P11.3, UCHL1, RRAGC,
GSTP1, PIR, KLF5, ABHD4, GNA11, MMP12, GCLC, S100P, INPP1, LYPD1, ELN, HLA-DQA1, CTSL, SLC7A11, ERBB4, SST, PROM1, TNPO1, KCNJ16, GPRC5A, SQSTM1, SCYL3, CHI3L1, GLA, EDNRB,
SDCBP, SMAD3, BACE2, SAT1, AKR1C3, ALDH2, REG1B, CA2, SFN, FABP4, BMP2, NCK2, PLPP3, PEA15, GCLM, DNASE1L3, JCHAIN, ID4, ACAA2, CBR1, CXCL6, HSD17B2, MCL1, FTH1, AHCYL2,
NAMPT, ME1, TXNRD1, LGALS3, SLC31A2, CRIM1, COMP, G6PD, WSB1, MT1G, KLF10, GATA6, NR0B1, AKR1B10, S100A6, CBR3, YPEL5, NQO1, GPX3, MT1M, CYP1B1, LRP10, MT1F, UGDH, EFHD1,
BTG1, CRYAB, ATP1B1, AKR1C2, PCK2, BAMBI, PRDX1, IFRD1, TM4SF1, MYO10, AKR1C1, ITGB5, GSN, RIOK3, EPAS1, QKI, PTPRZ1, TSC22D3, HSPA6, HSPA2, TENT5A, VNN1

Decreased expression (88):
ABCC4 ACP3 AGT AKR7A2 AMD1 ATAD2 BDH1 C1QBP C3 C4BPA CDK1 CDK4 CFI CLGN CRYM CTSH DES DHCR24 DLK1 DPP4 EIF5A ENO1 F12 FAM216A FASN
FBLN1 FGG FOLH1 GUCY1A1 HLA-DQB1 HOMER2 IFRD2 IPO5 KLK11 KLK2 KLK3 LGALS3BP LOC100505650 LRIG1 MAGEA3 MCAM MYC MYH10 NEFH NHERF1 NIPSNAP1 NME1 NPY NR2F1 NR2F2
NREP NUP62 NUTF2 PAFAH1B3 PCLAF PCNA PCYOX1L PDZRN3 PLCB4 POLR2E PPA2 PRDX2 PRKDC PSME1 PSPH RDH11 RGS10 RRAD RUVBL1 SCARB1 SCD SF1 SFRP1 SKP2 SLC25A4
SLC39A8 SORD SORL1 SPDEF SRSF6 ST7 STMN1 TARBP1 TFPI2 TOP2A TPPP3 TRIM14 ZWINT

Set: BRD-K28366633_-666_VCAP_24.0_h_10.0_um
